Organism: Homo sapiens
Source: Enrichr library LINCS L1000 Chem Pert
Set type: genes differentially expressed after treatment with a drug or compound
Resource: https://clue.io/

Up-regulated or higher (194):
AASS, ADCYAP1, ADRA1A, ALDH1A3, AMDHD2, ANGEL2, ATP2C1, ATP6V0A1, BCL7C, BSPRY, BTD, BTN2A2, C11orf71, C1QA, C5, CACNB2, CALM3, CAPN10, CAST, CCDC59, CCKBR, CD44, CD80, CD93, CENPQ,
CEP104, CEP76, CFH, COL4A3, COX7C, CPD, DICER1, DNMT1, DOCK6, DTNA, DVL1, DYSF, EDA2R, ELF5, EPHX2, EPS8L1, ERC2, ESR1, ETV2, FBXO7, FERMT2, FOXC2, GNAI3, GRK6, GTF2E2,
GYG2, H2BC21, HAVCR1, HEMK1, HNF4G, HNRNPA3, HOMER2, HSP90B1, HSPA1L, HSPG2, HSPH1, ICAM2, IER3, IFNGR1, IGHM, IL16, IL27RA, IL6ST, IMPG1, INTS9, ISG20L2, ITCH, ITGA2B, ITGB2, ITGB3,
ITPK1, ITPR1, JAK3, KAT7, KCNJ5, KCNK5, KHDRBS3, KLHL21, KPNB1, LAMB1, LAMC3, LAMP2, LDLR, LETM1, LGALS8, LIMCH1, LOC644450, LSM14A, MAB21L1, MAP2K2, MAU2, MBNL1, MEIS3P1, MELK, MFNG,
MSX1, MT1G, MTHFD2, MTMR7, NABP1, NAP1L1, NBR1, NCR1, NCR3, NFIB, NOX4, NPDC1, NPEPL1, NPR2, NPTN, NQO2, NR0B1, NR0B2, NREP, OR10H2, OR1D2, ORC1, PAGR1, PARD3, PAX4,
PHGDH, PKLR, PLCE1, PLEC, PLP1, PLSCR2, PLXDC1, PLXNA1, PNP, POLR1HASP, POLR2I, PPP1R14B, PRCP, PRPF18, PRY, PTK2B, PTMA, PTPN21, PTPRF, RAB2A, REEP4, RFPL2, RFX1, RGS5, RNASEH2A,
RPA1, RPL18, RREB1, SIGLEC8, SIKE1, SLC29A1, SLC30A10, SLC3A2, SOX11, SPINK2, SPN, SSTR3, STUM, SUV39H1, SYT11, TBC1D1, TCP10L3, TCP11L1, TIMP3, TLL2, TMEM131L, UBAP2L, UBE2C, UTP14A, WNT7A,
WSB2, ZKSCAN4, ZNF365, ZNF407, ZNF586, ZNF839, ZNF84, ZNF93, ZNHIT1, ZNRF4, ZP2, ZPBP, ZRSR2, ZSCAN12, ZSCAN16, ZSWIM8, ZYX, ZZEF1, ZZZ3

Down-regulated or lower (142):
- ABAT (4-aminobutyrate aminotransferase)
- ABCA2 (ATP binding cassette subfamily A member 2)
- ABLIM1 (actin binding LIM protein 1)
- ACACB (acetyl-CoA carboxylase beta)
- ACOX1 (acyl-CoA oxidase 1)
- ACSBG1 (acyl-CoA synthetase bubblegum family member 1)
- ADAMTS2 (ADAM metallopeptidase with thrombospondin type 1 motif 2)
- ADPRH (ADP-ribosylarginine hydrolase)
- AK2 (adenylate kinase 2)
- AKR1C1 (aldo-keto reductase family 1 member C1)
- ALDH7A1 (aldehyde dehydrogenase 7 family member A1)
- ALPK3 (alpha kinase 3)
- AMACR (alpha-methylacyl-CoA racemase)
- AP1M2 (adaptor related protein complex 1 subunit mu 2)
- AP3S2 (adaptor related protein complex 3 subunit sigma 2)
- API5 (apoptosis inhibitor 5)
- AQP1 (aquaporin 1 (Colton blood group))
- ARHGAP33 (Rho GTPase activating protein 33)
- ARHGAP35 (Rho GTPase activating protein 35)
- ARID3B (AT-rich interaction domain 3B)
- ARID5B (AT-rich interaction domain 5B)
- ARL3 (ARF like GTPase 3)
- ASAP3 (ArfGAP with SH3 domain, ankyrin repeat and PH domain 3)
- ASB1 (ankyrin repeat and SOCS box containing 1)
- ASCL1 (achaete-scute family bHLH transcription factor 1)
- ASMT (acetylserotonin O-methyltransferase)
- ATG3 (autophagy related 3)
- ATG9A (autophagy related 9A)
- ATP2B1 (ATPase plasma membrane Ca2+ transporting 1)
- ATP2C1 (ATPase secretory pathway Ca2+ transporting 1)
- ATP6V1C1 (ATPase H+ transporting V1 subunit C1)
- ATP6V1D (ATPase H+ transporting V1 subunit D)
- ATXN3 (ataxin 3)
- ATXN7L1 (ataxin 7 like 1)
- B3GALT1 (beta-1,3-galactosyltransferase 1)
- BABAM2 (BRISC and BRCA1 A complex member 2)
- BCKDK (branched chain keto acid dehydrogenase kinase)
- BCL10 (BCL10 immune signaling adaptor)
- BFAR (bifunctional apoptosis regulator)
- BHLHE40 (basic helix-loop-helix family member e40)
- BLNK (B cell linker)
- BLOC1S1 (biogenesis of lysosomal organelles complex 1 subunit 1)
- BNIP3L (BCL2 interacting protein 3 like)
- CACNB1 (calcium voltage-gated channel auxiliary subunit beta 1)
- CACNG2 (calcium voltage-gated channel auxiliary subunit gamma 2)
- CALM1 (calmodulin 1)
- CAPRIN1 (cell cycle associated protein 1)
- CAPRIN2 (caprin family member 2)
- CASKIN2 (CASK interacting protein 2)
- CASP10 (caspase 10)
- CCDC33 (coiled-coil domain containing 33)
- CCDC40 (coiled-coil domain 40 molecular ruler complex subunit)
- CCDC81 (coiled-coil domain containing 81)
- CD6 (CD6 molecule)
- CD81 (CD81 molecule)
- CD86 (CD86 molecule)
- CEACAM5 (CEA cell adhesion molecule 5)
- CENPM (centromere protein M)
- CEP83 (centrosomal protein 83)
- CHD3 (chromodomain helicase DNA binding protein 3)
- CIB2 (calcium and integrin binding family member 2)
- CISD1 (CDGSH iron sulfur domain 1)
- CLDN7 (claudin 7)
- CLN3 (CLN3 lysosomal/endosomal transmembrane protein, battenin)
- CMKLR1 (chemerin chemokine-like receptor 1)
- CRB1 (crumbs cell polarity complex component 1)
- CREB3L1 (cAMP responsive element binding protein 3 like 1)
- CREBBP (CREB binding lysine acetyltransferase)
- CSNK1A1 (casein kinase 1 alpha 1)
- CSNK2A1 (casein kinase 2 alpha 1)
- CSPG4 (chondroitin sulfate proteoglycan 4)
- CYB5R4 (cytochrome b5 reductase 4)
- CYLC1 (cylicin 1)
- CYP2A6 (cytochrome P450 family 2 subfamily A member 6)
- DCP1A (decapping mRNA 1A)
- DCPS (decapping enzyme, scavenger)
- DEPDC5 (DEP domain containing 5, GATOR1 subcomplex subunit)
- DHRS2 (dehydrogenase/reductase 2)
- DHX9 (DExH-box helicase 9)
- DLEC1 (DLEC1 cilia and flagella associated protein)
- DMP1 (dentin matrix acidic phosphoprotein 1)
- DSCR4 (Down syndrome critical region 4)
- DSP (desmoplakin)
- DVL2 (dishevelled segment polarity protein 2)
- DYNC2LI1 (dynein cytoplasmic 2 light intermediate chain 1)
- EHD1 (EH domain containing 1)
- EHMT1 (euchromatic histone lysine methyltransferase 1)
- EIF1AX (eukaryotic translation initiation factor 1A X-linked)
- ELK4 (ETS transcription factor ELK4)
- EMC7 (ER membrane protein complex subunit 7)
- EPHA3 (EPH receptor A3)
- ETV5 (ETS variant transcription factor 5)
- FAIM (Fas apoptotic inhibitory molecule)
- FAM163A (family with sequence similarity 163 member A)
- FBRS (fibrosin)
- FGFR2 (fibroblast growth factor receptor 2)
- FLOT1 (flotillin 1)
- FXR1 (FMR1 autosomal homolog 1)
- GABRA4 (gamma-aminobutyric acid type A receptor subunit alpha4)
- GCNT3 (glucosaminyl (N-acetyl) transferase 3, mucin type)
- GLRX (glutaredoxin)
- GLUD2 (glutamate dehydrogenase 2)
- GNA15 (G protein subunit alpha 15)
- GPRASP3 (G protein-coupled receptor associated sorting protein family member 3)
- GTF2I (general transcription factor IIi)
- GTF3A (general transcription factor IIIA)
- HAND2 (heart and neural crest derivatives expressed 2)
- HBB (hemoglobin subunit beta)
- HBS1L (HBS1 like translational GTPase)
- HCN2 (hyperpolarization activated cyclic nucleotide gated potassium and sodium channel 2)
- HESX1 (HESX homeobox 1)
- HOXA6 (homeobox A6)
- HPCAL4 (hippocalcin like 4)
- HSD17B12 (hydroxysteroid 17-beta dehydrogenase 12)
- IGFBP3 (insulin like growth factor binding protein 3)
- INPP1 (inositol polyphosphate-1-phosphatase)
- KIF14 (kinesin family member 14)
- LINC01558 (long intergenic non-protein coding RNA 1558)
- LIPA (lipase A, lysosomal acid type)
- LSR (lipolysis stimulated lipoprotein receptor)
- NALF2 (NALCN channel auxiliary factor 2)
- NGRN (neugrin, neurite outgrowth associated)
- NTRK2 (neurotrophic receptor tyrosine kinase 2)
- PCM1 (pericentriolar material 1)
- PGRMC1 (progesterone receptor membrane component 1)
- PHKB (phosphorylase kinase regulatory subunit beta)
- PPP2R5A (protein phosphatase 2 regulatory subunit B'alpha)
- PSPH (phosphoserine phosphatase)
- QTMAN (queuosine-tRNA mannosyltransferase)
- RAB15 (RAB15, member RAS oncogene family)
- RALB (RAS like proto-oncogene B)
- SATB1 (SATB homeobox 1)
- SLC25A14 (solute carrier family 25 member 14)
- SOX4 (SRY-box transcription factor 4)
- STAT5B (signal transducer and activator of transcription 5B)
- STK25 (serine/threonine kinase 25)
- TMCO1 (transmembrane and coiled-coil domains 1)
- TP53BP1 (tumor protein p53 binding protein 1)
- TSPAN3 (tetraspanin 3)
- TXNL4B (thioredoxin like 4B)
- XBP1 (X-box binding protein 1)
- ZNF862 (zinc finger protein 862)

Gene set: CPC004 HCC515 24H-piplartine-10.0
